Organism: Rattus norvegicus
Source: Enrichr library DrugMatrix
Set type: genes differentially expressed in rat or human cells and tissues after a compound
Resource: https://ntp.niehs.nih.gov/drugmatrix/

Up-regulated or higher (252):
A2m, Acsl4, Acy1, Adh1c, Adm, Adprs, Alb, Anpep, Anxa5, Ap1ar, Apoa5, Arfrp1, Arl8b, Armc10, Asns, Atf3, Atg101, Atp6ap2, Atp6v0b, Atp6v1a, Atp6v1c1, Atp6v1f, Bax, Bckdhb, Bri3,
Bsg, Btg2, C1qbp, Canx, Casp4, Casp7, Ccl2, Ccng1, Cd44, Cd63, Cdkn1a, Cebpd, Chac1, Chchd4, Chmp5, Ciao2b, Cisd1, Clta, Cnn3, Cnppd1, Commd6, Commd8, Comtd1, Cox5a, Cstb,
Cxcl1, Cyb561, Cyp51, Dclre1a, Ddx1, Ddx27, Dennd5a, Dgat2, Dnaja2, Dnajb9, Dnajc3, Dnase2b, Dnttip2, Dohh, Dot1l, Dpm2, Dpp7, Dsp, Dynll2, Eef1b2, Lbp, Eif2s1, Eif2s2, Eif4ebp1, Eif5,
Enc1, Etf1, Fads1, Fads3, Fbxo6, Fkbp1a, Fosl1, Fth1, G0s2, Gadd45a, Gar1, Gars1, Gdi2, Gem, Glmp, Glod5, Gnai3, Golga4, Gpnmb, Grn, Gspt1, Gstp1, Gtpbp2, Hadhb, Hbp1,
Hbs1l, Herpud1, Hexa, Hif1a, Hmga2, Hmgcs1, Hmox1, Hnrnpf, Hsd3b7, Hspa5, Hspa8, Hspb8, Ifrd1, Jtb, Kcna2, Klf4, Kpna3, Lamp1, Lamtor1, Lars1, Ldha, Lgals3, Llph-ps1, Lmbrd1, LOC103690178,
Lrrc42, Lsm14a, Maml3, Manba, Manf, Map2k1, Mapk6, Mgmt, Mrps18b, Mrto4, Msmo1, Mthfd2, Mvd, Myc, Naxd, Ndrg1, Nifk, Nme2, Npc2, Npm1, Nsa2, Ntmt1, Nudc, Nupr1, Osbp,
Oser1, Osgin1, P2ry2, Pacc1, Pdcd2, Pelo, Pfdn2, Pgap6, Pip4p1, Pitpnb, Plekhb2, Plin3, Plk2, Pmvk, Pnpla2, Pole4, Popdc2, Ppp1r15a, Ppp2ca, Prps1, Psat1, Psma6, Psph, Pum3, Rab11a,
Rab11fip5, Rab6a, Ran, Rbpms2, RGD1565157, Rheb, Rnasek, Rnh1, Rnps1, Rpl12, Rpl23, Rpl29, Rpl32, Rpl35a, Rps11, Rps17, Rps3a, Rps5, Rps8, Rraga, Rrp7a, Rsad2, Runx1, Sars1, Sdcbp,
Secisbp2l, Sf3b2, Sft2d1, Sft2d2, Shmt2, Skap2, Slc17a5, Slc2a1, Slc38a2, Slc39a10, Slc3a2, Smad5, Smim7, Sod2, Spns1, Stk10, Stk38, Stmn1, Stx4, Supt16h, Tars1, Tcp1, Tecpr1, Tgif1, Thada,
Tmbim6, Tmem147, Tmem254, Tmem256, Tmem38b, Tollip, Tpp1, Trir, Trnt1, Txndc12, Txnl4b, Uap1l1, Ube2b, Ube2f, Ugcg, Vdac2, Vdac3, Vegfb, Wdr12, Wdr45, Xpo1, Yae1, Yars1, Ybx1, Ybx3,
Ywhag, Zwint

Down-regulated or lower (348):
Serpina3n Pyroxd2 Nme3 Ang Pts Cdc50a Atp5f1c Wdr83os UGT1A6 Tmed9 Mfge8 Jup Mrps16 Rida Itm2c Proc Gstm1 Gsta3 Gstt3 Cpb2 Rbbp7 Tns1 Psme1 Creg1 Ilk Atp5mf
Psmb9 Lage3 Anp32a Cxcl16 Park7 Cxcl9 Tubb4b Nedd4 Lsr Rab5if Irf7 Rbp1 Cdipt Cyp4f6 Gc Cryab Nipsnap1 Flna Ndufa3 Rpl6 Ubl3 Alg5 Mrpl18 Lrpap1 F10
Rack1 Atp5po Mrfap1 Pah Acadvl Uqcrh LOC685548 Ugp2 Ddx6 Ube2l6 Cnp RGD1561181 C13h1orf115 Comt Hmgn3 Gldc Psmb10 Skic8 Pkdcc Cyp1a2 Btbd2 Glul Sult1a1 Hadh Rexo2
Cyp3a23-3a1 Tln1 Dnpep Gsta2 Akt1 Ak3 Cd74 P4hb Sparc Ccni Rnls Col18a1 LOC120101643 Baat Lcn2 Kank1 Ndufb8 C1qa Pdlim1 Abcb11 Khk Ndufa5 Tagln Tmed10 Clu
Nlgn2 Wfdc2 Hprt1 Tagln2 Ssr2 Tmem223 Tbca Serpina10 Sptbn1 Net1 Orm1 Slc16a3 Emc3 Hp Enpp3 Mgst1 Selenof Ninj1 Irf1 Cox7b Cavin3 F5 Apoe Vmp1 Copb2
Mif Stap2 Uqcrc2 Apcs S100a16 Ldhal1 Ywhah Akr7a3 Ppfibp1 Trap1 Srd5a1 Lurap1l Ndufaf8 Ebpl Nipsnap3a Sod1 Cyp3a18 Psma4 Pgam1 Avpr1a Bcap31 Cxxc5 Slc22a18 Psmc2 Rarres2
Mgat1 Rnf114 Tmem176a Dpp4 Psme4 Slc38a3 Arf4 Hrg Calm3 Tsen34 Selenow Mtarc2 Sh3bgr Acaa2 Selenbp1 Churc1 C1qb Ptpn21 Azgp1 Mpc1 Acta1 Urah Atp5mc1 Acta2 Ca3
Mxd4 Plbd2 Adtrp Cmpk1 Micos10 Prph Pttg1ip Nfe2l2 Nedd8 Ptgr1 Snx3 Tmem205 Hao2 Acadl Dus1l Ctsl Ctnnal1 Rab17 Dynll1 Cyp26b1 Alad Dab2ip Atp5pb RGD1564906 Mtmr11
LOC100125365 Ubr7 Apoc1 RT1-Da Arl6ip5 Smpd1 Selenop Cyp2c22 Apoa2 Cfi Atp5f1a Dram2 Tgm2 Rnase4 Cldn3 Vtn Cp Slc12a7 Itih4 Cxcl11 Ndufs2 Eif4e2 Gclc Fam120a Psmb3
Dhrs1 Stt3b Sorbs2 Eci3 Plaat3 Copz1 Naxe Slc25a3 Fabp7 Pgk1 Dstn Mdh2 Gbe1 Pecr Atp5mc3 Psme2 Spp2 Havcr1 Bach1 Mrpl16 Fbxw5 Stard10 Gamt Tm4sf4 Apoa1
Ccz1 Fat1 Snw1 C1qc Hspe1 Decr1 Higd2a Atp5mc2 Trak2 Mrps33 Rhoc Slc4a4 Psmb7 Sdhb Gclm Lgals8 Rps15 Pon1 Tspan3 Sqor LOC100910973 Fam3a Tram1 Lcat Maob
Cycs C4bpb C4bpa Pabir1 Hnrnpm Serpinb9 Rps19 Palm2akap2 Vps9d1 Iftap Agrn Txndc15 Ephx1 Babam2 Isyna1 Tmem14c Msrb1 Stmp1 Psmd2 Cidea Prdx1 Nisch Pkp2 Atp5f1d Tmem50a
Pgrmc1 Slc40a1 Ethe1 Csrp1 Auh HSD3B Hsbp1 Cideb Adora3 Cyb5a Pon2 Cyp2e1 Reln Gda Wsb2 Swi5 Pnrc1 Srrm2 Btf3 Hnrnpa1 Vkorc1 Crym Tyrobp Ugt2b15 Mal2
Itih3 Rtl8a Rnf128 Hsd17b6 Pigr Cyp2c6 Pdlim5 Akr1a1 Ccl6 LOC120102456 Tpt1 Pdia3 Pnp Arhgap8 Aldh3a2 Txn1 Cd276 Rpl39 Ei24 Mrpl17 Akr1c14 Tst

Set: Citalopram-150 uM in DMSO-Rat-Primary rat hepatocytes-1d
